Organism: Homo sapiens
Source: Harmonizome dataset LINCS L1000 CMAP Signatures of Differentially Expressed Genes for Small Molecules
Set type: small molecule perturbation
Association: gene-small molecule associations by differential expression of gene following small molecule perturbation
Measurement: gene expression by L1000 assay

Increased expression (91):
- 1060P11.3
- ABCA1 (ATP binding cassette subfamily A member 1)
- ABHD4 (abhydrolase domain containing 4, N-acyl phospholipase B)
- AGR2 (anterior gradient 2, protein disulphide isomerase family member)
- AKR1C1 (aldo-keto reductase family 1 member C1)
- AKR1C2 (aldo-keto reductase family 1 member C2)
- ARID5B (AT-rich interaction domain 5B)
- ASNS (asparagine synthetase (glutamine-hydrolyzing))
- ATF3 (activating transcription factor 3)
- BASP1 (brain abundant membrane attached signal protein 1)
- BCL6 (BCL6 transcription repressor)
- BTG1 (BTG anti-proliferation factor 1)
- BTG2 (BTG anti-proliferation factor 2)
- CCN3 (cellular communication network factor 3)
- CCNG2 (cyclin G2)
- CD24 (CD24 molecule)
- CD36 (CD36 molecule (CD36 blood group))
- CD55 (CD55 molecule (Cromer blood group))
- CDKN1A (cyclin dependent kinase inhibitor 1A)
- CDKN1B (cyclin dependent kinase inhibitor 1B)
- CDKN1C (cyclin dependent kinase inhibitor 1C)
- CEBPD (CCAAT enhancer binding protein delta)
- CLDN3 (claudin 3)
- CMAHP (cytidine monophospho-N-acetylneuraminic acid hydroxylase, pseudogene)
- CX3CL1 (C-X3-C motif chemokine ligand 1)
- CXCL1 (C-X-C motif chemokine ligand 1)
- CXCL10 (C-X-C motif chemokine ligand 10)
- CXCL2 (C-X-C motif chemokine ligand 2)
- CXCL3 (C-X-C motif chemokine ligand 3)
- CXCL5 (C-X-C motif chemokine ligand 5)
- CXCL8 (C-X-C motif chemokine ligand 8)
- CYP1B1 (cytochrome P450 family 1 subfamily B member 1)
- DDIT3 (DNA damage inducible transcript 3)
- DEPP1 (DEPP autophagy regulator 1)
- DUSP1 (dual specificity phosphatase 1)
- DUSP2 (dual specificity phosphatase 2)
- EGR1 (early growth response 1)
- EGR2 (early growth response 2)
- EGR3 (early growth response 3)
- FAM13A (family with sequence similarity 13 member A)
- FOS (Fos proto-oncogene, AP-1 transcription factor subunit)
- FOSB (FosB proto-oncogene, AP-1 transcription factor subunit)
- GADD45A (growth arrest and DNA damage inducible alpha)
- GDF15 (growth differentiation factor 15)
- GEM (GTP binding protein overexpressed in skeletal muscle)
- HBB (hemoglobin subunit beta)
- HES1 (hes family bHLH transcription factor 1)
- HOXA5 (homeobox A5)
- ICAM1 (intercellular adhesion molecule 1)
- IER2 (immediate early response 2)
- IER3 (immediate early response 3)
- IGHM (immunoglobulin heavy constant mu)
- IL1B (interleukin 1 beta)
- IL6 (interleukin 6)
- IRF1 (interferon regulatory factor 1)
- JUNB (JunB proto-oncogene, AP-1 transcription factor subunit)
- KLF2 (KLF transcription factor 2)
- KLF4 (KLF transcription factor 4)
- KLF6 (KLF transcription factor 6)
- KLHL21 (kelch like family member 21)
- LGALS3 (galectin 3)
- LIF (LIF interleukin 6 family cytokine)
- LPL (lipoprotein lipase)
- MAFF (MAF bZIP transcription factor F)
- MAP3K8 (mitogen-activated protein kinase kinase kinase 8)
- MDFIC (MyoD family inhibitor domain containing)
- MEIS2 (Meis homeobox 2)
- NAMPT (nicotinamide phosphoribosyltransferase)
- NFIL3 (nuclear factor, interleukin 3 regulated)
- NFKBIA (NFKB inhibitor alpha)
- NR3C1 (nuclear receptor subfamily 3 group C member 1)
- NR4A1 (nuclear receptor subfamily 4 group A member 1)
- NR4A2 (nuclear receptor subfamily 4 group A member 2)
- PEG10 (paternally expressed 10)
- PHYH (phytanoyl-CoA 2-hydroxylase)
- PMAIP1 (phorbol-12-myristate-13-acetate-induced protein 1)
- PPP1R15A (protein phosphatase 1 regulatory subunit 15A)
- PTGS2 (prostaglandin-endoperoxide synthase 2)
- PTN (pleiotrophin)
- RGS2 (regulator of G protein signaling 2)
- SIK1 (salt inducible kinase 1)
- SOD2 (superoxide dismutase 2)
- TCIM (transcriptional and immune response regulator)
- TICAM1 (TIR domain containing adaptor molecule 1)
- TNFAIP3 (TNF alpha induced protein 3)
- TNFAIP6 (TNF alpha induced protein 6)
- TNFSF10 (TNF superfamily member 10)
- TSC22D3 (TSC22 domain family member 3)
- VCAM1 (vascular cell adhesion molecule 1)
- ZFP36 (ZFP36 zinc finger CCCH-type)
- ZFP36L1 (ZFP36 like 1 zinc finger CCCH-type)

Decreased expression (48):
- ALB (albumin)
- AQP3 (aquaporin 3 (Gill blood group))
- BCHE (butyrylcholinesterase)
- BEX1 (brain expressed X-linked 1)
- BGN (biglycan)
- CCND1 (cyclin D1)
- CCNF (cyclin F)
- CDC25A (cell division cycle 25A)
- CDK5R1 (cyclin dependent kinase 5 regulatory subunit 1)
- CRCT1 (cysteine rich C-terminal 1)
- CSTA (cystatin A)
- CXCL14 (C-X-C motif chemokine ligand 14)
- DEFB1 (defensin beta 1)
- DHCR24 (24-dehydrocholesterol reductase)
- DSG1 (desmoglein 1)
- EIF5A (eukaryotic translation initiation factor 5A)
- FASTKD5 (FASTK mitochondrial RNA regulator 5)
- HMGA2 (high mobility group AT-hook 2)
- HSPA8 (heat shock protein family A (Hsp70) member 8)
- KRT1 (keratin 1)
- KRT5 (keratin 5)
- KRT6A (keratin 6A)
- KRT6B (keratin 6B)
- LY6D (lymphocyte antigen 6 family member D)
- MAGEA12 (MAGE family member A12)
- MAGEA3 (MAGE family member A3)
- MAGEA6 (MAGE family member A6)
- MAT2A (methionine adenosyltransferase 2A)
- MSMB (microseminoprotein beta)
- NGRN (neugrin, neurite outgrowth associated)
- PI3 (peptidase inhibitor 3)
- PKP1 (plakophilin 1)
- POLR1C (RNA polymerase I and III subunit C)
- RAB5IF (RAB5 interacting factor)
- RPS11 (ribosomal protein S11)
- RRS1 (regulator of ribosome synthesis 1)
- S100A7 (S100 calcium binding protein A7)
- SERPINB3 (serpin family B member 3)
- SFN (stratifin)
- SPINK5 (serine peptidase inhibitor Kazal type 5)
- SPP1 (secreted phosphoprotein 1)
- SPRR1A (small proline rich protein 1A)
- SPRR1B (small proline rich protein 1B)
- SPRR2B (small proline rich protein 2B)
- SRSF6 (serine and arginine rich splicing factor 6)
- TF (transferrin)
- TMEM45A (transmembrane protein 45A)
- YWHAB (tyrosine 3-monooxygenase/tryptophan 5-monooxygenase activation protein beta)

Gene set: BRD-K06569345_HG-5-88-01_HME1_3_h_10_um
